# IWP-2

Organism: Homo sapiens
Source: Enrichr library LINCS L1000 Chem Pert Consensus Sigs
Set type: genes differentially expressed after treatment with a drug or compound
Resource: https://maayanlab.cloud/sigcom-lincs/#/Download

Up-regulated or higher (240):
ABAT, ABCC3, ACSM3, ACTA1, ACTC1, ADGRE1, ADGRG2, ADGRG6, AGR2, AKAP7, ALDH1A1, AMACR, AMIGO2, AOC1, APOBEC3B, APOD, APPBP2, ARHGAP29, ATP10B, ATP8A1, AZGP1, BCL2, BLCAP, BNIP3L, BST2,
BTG2, C7, CACNA1D, CADM1, CALB1, CASP3, CAV1, CBR4, CCL19, CCND3, CD40, CD52, CD9, CDK17, CEACAM5, CENPU, CHMP6, CIRBP, CKAP2, COA3, COBLL1, COQ8A, CRYBG1, CRYM, CXCL5,
CXCL6, CYB5A, CYFIP2, DAPK1, DCPH1, DCT, DGKA, DHCR24, DLK1, DNAJA3, DNAJC12, DPYSL3, DRAP1, DUSP6, EEF1A2, EGR3, EIF1AY, ELK3, ELOVL6, EPB41L4B, EREG, ERG, ESR1, F5, FABP1,
FAM111A, FAR2, FBP1, FBXL5, FGFR2, FUCA1, GCC2, GEMIN6, GFRA1, GINS2, GLB1L2, GLS, GMPR, GREB1, GSPT2, GSTM3, GZMK, HERC6, HMGB2, HMMR, HOPX, HOXC6, HSPA8, IFI27, IFI35,
IFIT1, IGFBP2, INPP5F, INSIG1, ISG15, ITGA4, JUN, KCNJ16, KCNS3, KCTD5, KDELR3, KDM5D, KLHL41, KMO, LACTB2, LAMC2, LBR, LCK, LDOC1, LGR5, LTBP3, LY75, MAGED1, MAMLD1, MARCO,
MB, MET, MGP, MICU2, MMP7, MOK, MS4A1, MT1F, MTCL1, MYB, MYBL1, MYD88, NANOG, NAT1, NDN, NFE2L3, NHP2, NIT1, NOTCH2, NOVA1, NPTX2, NPY, NPY1R, NSG1, OBSL1,
ODC1, ORC5, P3H2, PARP12, PCMTD2, PCP4, PCSK1N, PKP1, PLOD2, PNP, POLR3K, POMZP3, PPP2R3C, PRKACB, PRKCZ, PROM1, PRPF4, PRSS3, PTGDS, PTGIS, PUF60, PYCARD, PYGB, QPCT, RAB13,
RAB8A, RAE1, RASA1, RBM26, RBM3, RNF43, RPS4Y1, SC5D, SCG5, SCUBE2, SERPINB6, SERPINE2, SFN, SFPQ, SHB, SHROOM2, SIM2, SLC16A4, SLC25A20, SLC2A6, SLC3A1, SMAD3, SMC4, SP110, SPP1,
SQLE, SRSF6, SRSF7, STAT6, STK32B, STK39, SUSD5, SYNE1, SYT1, TARP, TFF1, TGFA, TIA1, TLE4, TMEM165, TMSB15A, TMX4, TNIP1, TOX3, TPM2, TRAF5, TRAPPC4, TRMT13, TSPAN31, TSPYL5,
TTC19, TUBA1A, TUBB6, TUFT1, TWF2, TXNDC9, TXNIP, UBB, UGDH, VAMP8, ZBED5, ZBTB18, ZBTB20, ZNF430, ZNF589

Down-regulated or lower (246):
RGS16, MAGEA3, THBD, STAT5B, RCAN1, FOXO3, PDP1, ATP6V0E2, CEBPA, EIF2S3, MKNK2, SERPINI1, AKR1C1, CHI3L1, VGLL4, IER5, HEY1, ASPN, PMAIP1, B3GNT2, PODXL, NPR3, TGIF1, CALD1, KIF5B,
BCL3, PERP, TSKU, CDH11, SERPING1, NFIL3, NFKBIA, IVNS1ABP, FAP, CD36, GJA1, EDEM1, HSPA9, BMP2, CST1, POSTN, ZDHHC11, KRT17, PLK2, PTPRK, DNAJB9, ELL2, HOOK2, TIMP2, CLNS1A,
A2M, TNFSF10, GEM, BRD2, VLDLR, SOX4, KRT23, S100A14, AZU1, ZIC1, EXPH5, RALA, PLPPR4, TGFB3, TPP1, CEBPB, GAB2, PLXDC1, SCGB2A1, AGPS, LMO4, ZNF331, CYBRD1, DDR1, FGF1,
MAGEA6, RARRES1, POU2AF1, FRS2, KTN1, GADD45A, NUPR1, CNN3, NPC1, MMP1, ADAMTS5, PPP1R15A, TICAM1, SUPV3L1, CBLB, AKR1C2, CST2, PLAUR, PRG2, ACKR3, PTN, NUDT3, CHKA, ARL4C, RGS1,
BTG1, ID2, OLFML2A, ANXA1, NUP210, FOXN3, STC1, ATF3, NR4A2, LTF, RRAGD, PAX6, MGST3, FNDC3B, PLPP3, CRISP3, MAPK14, TFDP1, UBQLN2, FAM107A, NR1D2, CD53, CXADR, IL1RN, S100A9,
SAT1, PLAT, KLF5, KLF6, NAMPT, DYRK3, FBLN1, MBOAT7, CAMK2N1, DDX10, TP53BP2, TLE1, SPRY2, GPI, DLG1, VEGFA, FOXO4, GLUL, CYP4B1, SOX9, DUSP5, INHBA, SMYD2, KRT81, SCARB2,
TFRC, WASL, CEBPD, KDELR1, GNAQ, HLA-DQA1, DIO2, KCNAB2, IER3, MEST, ARHGAP32, PDGFRB, MCF2L, CTSG, SIK1, HERPUD1, ALG8, KLHL24, RGS4, NTM, CD55, CANX, RNASE3, ANXA3, CST4,
DUSP4, SPTBN1, PAQR6, AKR1C3, LARP6, LRRFIP1, NOTCH3, DDIT4, NUCB2, PRTN3, MARCKS, LRRC15, SLC2A3, COL15A1, RGCC, AHCYL1, KLF9, GOLIM4, LIMCH1, CAST, BEX1, EYA2, SPRY1, FZD7, NCK1,
ZFP36, IPO7, LOX, MMP11, PER1, CA2, SLIT2, KRT7, MFAP5, MAFB, PER2, ATP2B2, STAM, SLPI, RAB31, PTP4A1, BTG3, S100A8, S100P, SLC7A11, OLFML2B, SCG2, PARP2, C1S, ITGA6,
STX3, BBOX1, SLC1A3, CLEC2B, HACD3, GPR37, SCPEP1, RCN2, GSR, ETV1, MUC5B, RAB14, ALOX5AP, GRAMD2B, ANGPTL2, OXA1L, SFRP1, RDX, NHERF1, ACAT1, CLDND1
